# Cinobufagin

Organism: Homo sapiens
Source: Enrichr library LINCS L1000 Chem Pert Consensus Sigs
Set type: genes differentially expressed after treatment with a drug or compound
Resource: https://maayanlab.cloud/sigcom-lincs/#/Download

Up-regulated or higher (245):
ABAT, ACTN1, ADAMTS1, ADM, AEBP1, AFF4, AKAP12, AKAP8L, AKIRIN1, ANKRD11, APOLD1, AREG, ARID4B, ARPP19, ASXL1, ATF3, ATP1B3, ATP2B1, ATP6V0C, AZU1, BMP2, BRD2, BRD4, BTG3, CA2,
CCL19, CCL20, CCN1, CCN2, CCNL1, CD55, CDC25A, CDKN1A, CHIC2, CLEC11A, CLK4, CLU, COL11A1, COL18A1, COL5A2, COQ10B, CPM, CRISPLD2, CSRP2, CTDSP2, CTSG, CXCL1, CXCL14, CXCL2, CXCL3,
CXCL8, CYP27B1, CYP51A1, DCP1A, DDX39A, DLX2, DNAJC6, DUSP1, DUSP8, EDN1, EGR1, EGR3, ELANE, EMP1, EMP3, ENPP2, EREG, EZR, F2RL1, FASTKD5, FBN2, FNBP4, FNDC3B, FOS, FOSB,
FOSL1, FOXJ3, FST, FUBP1, FUCA1, GABPB1, GADD45A, GADD45B, GAS7, GEM, GLS, GNG12, GNL2, GPRC5A, GSTM3, HBEGF, HDAC9, HHEX, HIPK3, HMGCS1, ID2, ID4, IER2, IER3, IFITM1,
IFT57, IGF2BP3, IKZF5, IL11, IL1A, IL6, INHBA, INSIG1, INSR, ITGAV, ITM2C, JMJD1C, JMJD6, JUN, JUND, KAT6A, KBTBD2, KDM5B, KDM6B, KHDC4, KLF10, KLF6, KLHL24, KLK10, KLK5,
LAMP5, LAMTOR3, LDLR, LEPROT, LIF, LRRFIP1, MAFF, MAFG, MAGT1, MAP1LC3B, MED6, MGAM, MLF1, MMP9, MS4A1, MSX1, MT1E, MT1F, MT1G, MTF2, MXRA5, MYO1B, NAA15, NECTIN2, NFAT5,
NFKBIA, NFKBIB, NPC1, NR4A1, NR4A3, NUFIP1, NUP58, OGA, OPHN1, PDGFD, PELI2, PER1, PER2, PGC, PHTF1, PLAUR, PMAIP1, PNISR, PPP1R15A, PRAME, PRDX1, PTBP2, PTGS2, RAB7A, RAPGEF2,
RBM15, RBM25, RELB, RGCC, RGS2, RLF, RP2, RRP12, RSRC2, RUBCNL, RYBP, SAT1, SCAF8, SCD5, SDC2, SEC62, SELENBP1, SEM1, SERPINA5, SERPINB2, SERPINF1, SERPING1, SETD2, SFRP1, SHCBP1,
SINHCAF, SLC22A4, SLC39A8, SMAD3, SNAPC1, SNRNP70, SNRPA1, SOX9, SPAG9, SPRY1, SPRY4, SQLE, SREK1, SRSF10, SRSF11, STK17A, STOM, SWAP70, TCERG1, TCTN2, TENT5A, TERF2IP, TEX10, THBS1, THUMPD2,
TICAM1, TIPARP, TNFAIP3, TNFRSF12A, TPSB2, TSC22D2, TUFT1, TXNIP, UBR4, UFM1, UGCG, UQCRH, USP36, YRDC, YTHDC1, ZBED2, ZBTB43, ZFP36, ZMYM5, ZNF430

Down-regulated or lower (242):
B4GAT1 PAN2 NUPR1 BRCA1 HSPA2 FXYD3 POP5 HSPA8 RPS6KA2 SORBS1 TWF2 DPYSL3 TST SERPINB5 POLR2I XPOT SYNM TDO2 RAP2A MYBL1 ORAI3 ASF1A GPI PIP4K2B ANXA4
PKIA SVIL MSMB ZBED8 MSRB1 SPG21 MYOT SMAP1 PKM NFU1 HSPA1A UGP2 PSMB8 CBS RNF167 BABAM2 C1RL SLC24A1 SLC2A10 TSPAN8 WASHC3 AMACR PSMG1 XBP1 GDI2
PAAF1 GALNT12 PIGP SMARCAL1 TXNDC9 MKNK2 BNIP3 CX3CR1 THAP11 ALOX5 RNF187 G6PD PDE6D MPZL2 ACTG2 POP4 ACTC1 CHMP7 DAPK1 ABHD2 PMS1 GLRX TUBG1 SIRT5 PLGRKT
SMARCA2 STEAP3 ALG6 PIK3C2B CENPB NUP37 COG2 PRUNE2 TTN TALDO1 GYS1 TNNC1 STN1 CCNG1 MB DES EGLN3 NMI USO1 SLC35E2B PPP1R11 MAGED2 IFI16 AMZ2 MYL2
IMPA2 WNT5A DDIT4 MFAP3L RRS1 LDB3 NACC2 CSK TLE1 ZNF32 TSEN2 EIF5 AGGF1 RPS4Y1 MRPL15 FAM114A1 MS4A4A TMEM14A HOPX POGLUT2 SLC26A2 ATP5F1C R3HDM2 LYZ ACTA1
ELF5 PSAT1 TTLL1 C1QB GNE GYG1 AHNAK2 AKR1C1 DPYSL2 THYN1 LDAH UBL4A APEX1 CBR3 CRYBG1 UBE3B KRCC1 DNAJB2 BRD3OS ARB2A ADO MKKS LCMT2 RWDD2B IFT27
ATMIN PPP1R3C HPGD BRCC3 RNASEH2A GPX2 KDELR3 NMRK1 CANT1 RMI1 TRIB2 TRMT1L AMIGO2 SRGN PFKP CLDN10 ZDHHC6 DIXDC1 NKX3-1 IDH1 NIT2 AKR1C2 STATH SPOCK1 RDH14
TCEA2 SPG11 PHYH LIPA MYBPC1 CCDC92 SMPX CDC25B ALDH3A1 INTS8 CBR1 PYGL TBC1D16 GIMAP4 TRAPPC12 RHOT1 CRISP3 RAD54B RARRES1 MMP12 RBM34 PTPRN2 IMP3 MRPL17 PITX2
MUC5B MYH2 NNMT AKR1C3 KEAP1 VOPP1 NSDHL PWP1 MYL1 PIR IDO1 PPM1H ATP1A2 ZBTB14 PLN HSPA6 AKR1B10 NPTXR VANGL1 CADPS2 ZIC1 ZNF302 SKP2 MAF KLK3
ABCC3 NRN1 RPP40 BOLA1 CPNE3 ZFP64 AIMP2 SNUPN TRAK2 CCT4 CAVIN3 TRIM29 PCYOX1L GLCE DNAJB1 AKR1B1 ATP2A2
